# Increased/decreased drug resistance in HAP-1, Camptothecin 1 nM

Organism: Homo sapiens
Source: BioGRID ORCS
Library: CRISPRn (Hundley, 2021) (CRISPRn, knockout, Cas9)
Format: Pool, positive and negative selection
Genes scored: 697
Analysis: Log2 Fold Change (L2FC)
Hit criterion: Score.1 (Log2FC) <= -0.3 AND Score.2 (p-Value) <= 0.01 OR Score.1 (Log2FC) >= 0.3 AND Score.2 (p-Value) <= 0.01
Study: Hundley FV (2021), PMID 33539788

The authors screened for human ubiquitin pathway genes, including 629 E3 ubiquitin ligases and 56 deubiquitinating enzymes (DUBs), whose knockout led to increased resistance to the specified drug (positive log2fc) or increased sensitivity to the drug (negative log2fc).|Biological process: DNA damage

Hits (18):
- RAD18 (RAD18 E3 ubiquitin protein ligase): Log2FC -0.791
- RNF168 (ring finger protein 168): Log2FC -0.716
- UBR5 (ubiquitin protein ligase E3 component n-recognin 5): Log2FC -0.651
- FANCL (FA complementation group L): Log2FC -0.62
- NSMCE1 (NSE1 component of SMC5/6 complex): Log2FC -0.571
- DCAF15 (DDB1 and CUL4 associated factor 15): Log2FC -0.538
- UBE3D (ubiquitin protein ligase E3D): Log2FC -0.449
- TRIP12 (thyroid hormone receptor interactor 12): Log2FC -0.44
- SYVN1 (synoviolin 1): Log2FC -0.405
- BARD1 (BRCA1 associated RING domain 1): Log2FC -0.39
- FBXW7 (F-box and WD repeat domain containing 7): Log2FC -0.389
- TRIM71 (tripartite motif containing 71): Log2FC -0.386
- RNF7 (ring finger protein 7): Log2FC -0.349
- ZNF598 (zinc finger protein 598, E3 ubiquitin ligase): Log2FC -0.31
- BRCC3 (BRCA1/BRCA2-containing complex subunit 3): Log2FC -0.302
- ZBTB14 (zinc finger and BTB domain containing 14): Log2FC 0.304
- FBXO42 (F-box protein 42): Log2FC 0.347
- UBE4B (ubiquitination factor E4B): Log2FC 0.561

Cells: HAP-1 (Chronic Myelogenous Leukemia Cell Line)
Setup: Drug Exposure, 8 Days, Camptothecin 1 nM
Phenotype: response to chemicals
